Organism: Homo sapiens
Source: Harmonizome dataset LINCS L1000 CMAP CRISPR Knockout Consensus Signatures
Set type: gene perturbation
Association: gene-gene associations by differential expression of gene A following perturbation of gene B
Measurement: gene expression by L1000 assay

Increased expression (248):
LSM5, BRCA1, RPS4Y1, MAGEA3, TSPAN7, TFF3, SNX7, CHN1, NCAPD3, MAD2L1, LAMC1, JCHAIN, LGR5, CTNNAL1, HMGB3, COL1A2, NFATC3, OIP5, CD320, NDUFB6, FBXO5, AGR2, SCD, SKP2, NUSAP1,
SPARCL1, RAD51AP1, CD209, TMEM106C, RACGAP1, LRIG1, SPC25, KIF18B, DMBT1, FBLN1, CD99, E2F8, FRZB, CAV1, PTCH1, MIOS, SLC37A4, UBE2E3, PMP22, CPA3, KDM5D, PRC1, DEFA5, DLG5, THAP12,
CKS1B, FGFR3, FOXF1, ID2, STAB1, NEK2, PRDX2, PAFAH1B1, FCGR3B, KIF20A, ALOX5, CCNF, TNC, DPYD, KIF23, BMI1, SHCBP1, TIMELESS, RNASE1, FASN, ZBTB18, CBX1, ACACA, RPS6KA5, EFNB2,
HLA-DPA1, MSANTD2, SRP9, TOP2A, FSTL1, REG3A, AKR7A2, RPA3, LYZ, DMD, SFTPA2, KIF15, MRTFB, PLS1, RANBP1, POLE2, SAP30, SRSF1, TPSAB1, IARS2, MAOA, RAMP1, BTBD3, CDK2, NTS,
AGTR1, SLC16A1, C1QB, HIC2, MERTK, RALB, IGFBP5, EIF1AY, MMP2, GTSE1, DLGAP5, C4BPA, NIPSNAP2, NOTCH2, LYVE1, TMX1, AURKA, SPARC, CROCCP2, SEC14L1, LGR4, SORD, NEIL3, FAM3C, OTUD3,
POLA1, ECT2, NELL1, FZD5, HEPH, AGPAT5, TNFSF13B, HNRNPR, CNN3, NUP43, KANK2, SDHAF3, LANCL1, P2RY14, PRIM1, CKAP2, PPP3CA, EDRF1, DPYSL3, ANP32E, UNC13B, SRSF7, TKTL1, MCM3, CCP110,
ABCD3, COXFA4, TARDBP, PSRC1, ASPM, HADHA, LBR, CFD, INSIG1, TMEM158, MAGED1, CBX3, RRAGA, ACO1, RIN2, ATF1, NSD2, ACTL6A, ARNT2, C7, DBF4, MOXD1, CDC7, CHSY1, VPS72,
LMO3, CLCA1, SPEN, HLTF, CDKN3, C1orf174, TBL1XR1, COLEC12, DEFA6, SPRY1, CETN2, DPY19L1, SLIT2, RPA1, PSMD10, LHFPL6, ITGAE, ODC1, ASF1A, NPM3, COL3A1, RDX, EPS8, SUMO3, GATA2,
CP, BCHE, CEP55, CCNA2, CENPF, ADAM9, GNE, COQ2, NPC1, RERE, PSMA2, MCM5, PPA2, HLA-DQA1, PRDX4, KPNA3, GET1, SPTSSA, ESPL1, HBB, TMEM168, SRPX, FANCG, ADARB1, DDHD2,
COL6A3, TACC3, STOML2, SLC19A1, HS2ST1, CD302, TYMS, PLCB1, AVL9, FOXM1, MYO5C, AKAP7, ARHGEF40, ATAD2, GSTA4, TFDP1, METTL5, RXRA, CCNB1, HDHD5, IL13RA2, NDC80, CENPX

Decreased expression (249):
IFIT1, CRYAB, ISG20, CRABP2, PDZK1IP1, MX1, KLF6, MVP, ISG15, IFI27, TNFAIP3, HSPA1A, IFIT3, CDKN1A, TNIP1, INHBA, SLPI, KRT7, HERC6, ASS1, CFB, PPP1R15A, ATF3, MAP7, IFITM1,
SCGB2A1, ZNF91, PLAUR, S100A8, HSPB1, HMOX1, UBE2L6, KRT14, LCN2, OPTN, SERPINB2, SERPINB1, KLK10, TNNT1, CA12, IRF7, MT1X, ALDH7A1, RFTN1, CXCL8, ADM, TFPI2, ZMAT3, IFI6, KLK5,
SCG5, AKIRIN1, CRABP1, INAVA, PLK2, YPEL5, IER3, BBOX1, P4HA2, RIPK2, S100A7, KRT6A, POLDIP2, TNFSF10, IFITM3, CA2, FTH1, RBM34, RRAGC, FOLR1, AQP3, PEG3, RSAD2, NFKBIA, OAS2,
IFIH1, VAMP8, BAMBI, RHCG, PARP12, PCSK1N, SPRR3, GSDME, KRT23, MBL2, BAX, RETREG1, STXBP2, ECM1, TIMM22, OAS1, KYNU, HSPB8, VLDLR, TRIM22, RIGI, IRF9, BST2, EPS8L2, IFI35,
IFI44L, MAFF, SCGB2A2, NDRG1, LGALS3BP, SLC38A1, HERC5, SP110, RABAC1, RAB11FIP1, NEFH, MAL, CCNA1, BEX4, BMP2, SEZ6L2, DNAJB2, S100A9, KRT6B, LEPROT, PIM1, PTHLH, DNAJB1, CLIC3, DDX21,
TRIP6, KLF9, PIK3IP1, DEFB1, ABLIM1, CTSD, FMO1, ARPC1B, CLTB, THBS2, NEFM, IL1RN, DDX60, LAMC2, ZBED2, IFITM2, TICAM1, CYB5R2, LAMP3, KLK11, KRT16, KCNJ16, SFRP4, TSPAN1, PRSS8,
TUBA4A, DSP, GABARAPL1, S100A2, MYO6, WASHC4, WDR7, LMCD1, PFKFB3, DDIT4, BIK, OASL, PHLDA2, AHNAK2, PMAIP1, FOSB, MMP9, SEMA3B, VNN1, CDA, RCAN1, TNFRSF10B, DRAM1, MAP1LC3B, CHGB,
JUNB, KRT5, PFKP, SLC67A1, BTG2, BMP4, CCN2, CALB1, PEG10, GADD45A, NEBL, PPBP, PABPC4, ARMCX1, EFNA1, SPRR1B, MT1F, CRISP3, OAS3, BLNK, CUX1, FAIM, AZGP1, DUSP1, KLF2,
TNNC1, ZC3H12A, SNAP25, KLK6, PSAP, SP100, PITX1, ALDH8A1, MT1HL1, SERPINB5, TRAF3IP2, CRCT1, CCND3, SAMD9, GM2A, AK4, USP18, ELOVL1, G0S2, PLIN3, POLR2D, PLK3, TYMP, SLC2A10, XIC,
IFI44, C3orf52, RRAD, IL32, PIK3C3, TRANK1, SH3BGR, SQSTM1, PSMB8, SIK1, ZYX, TGFA, RRAGD, NPEPL1, IL1A, COL9A2, FOS, GALNT14, RALA, STK10, EFHD1, ACOX2, SERPINB8, PODXL

Gene list: CRB1
crumbs family member 1, photoreceptor morphogenesis associated. This gene encodes a protein which is similar to the Drosophila crumbs protein and localizes to the inner segment of mammalian photoreceptors. In Drosophila crumbs localizes to the stalk of the fly photoreceptor and may be a component of the molecular scaffold that controls proper development of polarity in the eye. Mutations in this gene are associated with a severe form of retinitis pigmentosa, RP12, and with Leber congenital amaurosis. Alternate splicing results in multiple transcript variants, some protein coding and some non-protein coding.[provided by RefSeq, Apr 2012] (NCBI Entrez Gene Database, 23418)
Link: https://ncbi.nlm.nih.gov/gene/23418
